Organism: Homo sapiens
Source: Enrichr library LINCS L1000 Chem Pert Consensus Sigs
Set type: genes differentially expressed after treatment with a drug or compound
Resource: https://maayanlab.cloud/sigcom-lincs/#/Download

Up-regulated or higher (245):
ACKR1, ADAM12, ADAM8, ADAMTS1, ADAMTS5, AHCY, ANO1, ANXA11, ANXA3, APOD, ARHGAP25, ARHGEF2, ARMCX2, ARPC1B, AZU1, BASP1, BBX, BCAS1, BHLHE41, BRD2, BTG1, CA12, CALR, CANT1, CCND2,
CCNG2, CCR7, CDC42, CDR2L, CEBPD, CFD, CHIC2, CHMP2A, CLC, CLDN4, CLEC11A, CLEC3B, CLIC3, CLNS1A, CLU, CNOT4, COL6A1, COL6A2, COX17, CRABP2, CREB3L2, CRIP1, CRK, CRYAB, CTSG,
CTSK, CUTA, CXCL1, CXCL5, CXCL6, CXCL8, CYB561, CYBA, CYP1B1, DEFA4, DEPP1, DFFA, DRC9, EDEM3, EED, EEF1D, EFHD1, EFNB2, EIF3H, ELF1, ESD, FAM107A, FAM110B, FAR2, FBN2,
FCGRT, FIS1, FJX1, FN1, FNDC3B, FOXO4, FRAT2, FSTL1, GABRP, GALNT3, GALNT7, GAS1, GFAP, GNAS, GOLGA8A, GOLM1, GPM6B, GRIA2, GSTP1, GTF3A, HAS2, HGF, HILPDA, HMOX1, HOXC6,
IDI1, IFIT1, IFT20, IGFBP2, IGFBP4, IMPDH2, INSIG1, IRS2, IRX5, ISLR, KAZN, KHDRBS3, KIAA0040, KLHL24, KLHL41, KLK10, KLK11, KLK5, KLK6, KMT5B, KRT19, KRT7, LGALS1, LGALS3BP, LHFPL6,
LIPG, LMO4, LRIG1, LTBP3, LTF, LUM, MAGED1, MBP, METRN, MFAP2, MGAM, MGST3, MRPS16, MS4A3, MSX1, MYB, NFASC, NFIB, NKX2-2, NOP53, NPC2, NQO1, NRBF2, OSBPL1A, PAK1,
PBX1, PBX3, PCDH17, PCNA, PDCD4, PDGFRA, PDIA3, PFDN5, PLAAT3, PLAT, PLEKHB1, PLIN3, PLTP, PNMA8A, POLR2G, PPDPF, PPP2R5E, PROSER1, PTER, PTGFR, RAB11A, RAB11FIP1, RAB13, RAB38, RAMP1,
RAP2A, RARRES1, RASSF2, RCAN1, RNASE3, RND1, RPS26, RSRP1, RTN3, S100A11, S100P, SAT1, SCG5, SDC4, SELE, SELENOP, SELENOW, SERF2, SERPINB1, SERPINE2, SFRP4, SHTN1, SKP1, SLC2A10, SLC39A4,
SLC75A1, SLPI, SMARCA1, SORL1, SPINK1, SPINT2, SRPX, ST14, STC2, STXBP2, TACSTD2, TAGLN2, TANK, TAX1BP3, TCEAL9, TES, TFF3, TFG, TFPI2, THAP12, TM4SF4, TMEM100, TMPRSS3, TOM1L1, TPD52,
TPST1, TRMT112, TRPS1, TSPAN13, TUBA1A, TXNDC9, TXNIP, UAP1, UFM1, VAT1, VIM, VPS51, WASL, YIF1A, ZBTB18, ZFP36L2, ZNF148, ZNF22, ZNF264, ZNF410

Down-regulated or lower (249):
ABCC1, ACTG2, ACVR1B, ADM, AGT, AGTR1, AHSG, AIM2, AKT1, ALDH1B1, ALDH1L1, ALDH2, ALDH8A1, AMBP, AMT, ANOS1, APOA1, APOA2, APOB, AQP3, ASGR2, ATXN10, AURKB, BHMT, BTN3A3,
C4BPA, CAAP1, CADM1, CCL2, CD38, CD9, CDC25B, CEACAM1, CEACAM5, CEMIP, CES1, CHRNA3, CHST1, CHST15, CLEC7A, CLIC4, CNN1, CNN3, COBLL1, COL11A1, COL18A1, CORO1C, CRYM, CSGALNACT1, CST1,
CST4, CTPS1, CTSH, CXCL10, CXCL11, CXCL9, CYTIP, DCPH1, DEFB4A, DIPK1A, DKK3, DMBT1, DMD, DNAAF1, DNAJA3, DPP4, DUSP1, EGR3, EIF1AY, EIF5A, ELP1, EPB41L2, EPB41L4B, EPHA2, EPHB2,
ERAP1, ETS2, F12, FABP1, FAM171A1, FBXL5, FBXO21, FERMT2, FGF13, FGG, FILIP1L, FOSB, FOSL2, FSD1, FXYD2, FYB1, G0S2, GAD1, GAS2, GBP1, GCH1, GGH, GMCL1, GMPR, GNAI1,
GPC3, GPX2, HLA-DQA1, HLF, HMGCS2, HOXD1, HP, HPD, HPSE, HS2ST1, HSD17B6, HSPA4, HYAL1, ICAM2, ID4, IDH3A, IDO1, IFRD2, IGFBP5, IL15RA, IRS1, ITGA5, ITGA6, JCHAIN, KANK1,
KDM5D, KIAA0753, KIF18B, KIF2C, KIT, KRT15, KYNU, LEF1, LIMS1, LSM5, LSM6, MAD2L1, MAGEA3, MAGEA6, MAP3K5, MAPK1IP1L, MCCC2, MCFD2, MELK, MET, MLLT3, MMP12, MN1, MPDU1, MRPS2,
MYH10, NCAPD2, NDUFAB1, NDUFAF4, NEDD9, NEFM, NEO1, NID1, NMT2, NPY, NQO2, NR4A1, NR4A2, NRGN, P3H2, PAEP, PAH, PALMD, PAPSS2, PCCA, PCK1, PCP4, PDE4B, PDZK1IP1, PFKFB3,
PHLDA2, PHTF2, PIEZO2, PIGP, PLCL1, PPP1R3C, PRKAR2B, PRKD3, PRPF4, PRUNE2, PSMB9, PSMD4, PSMG1, PTGER4, RAD51C, RANBP1, RAPGEF2, RASGRP1, RBKS, RBP4, REEP1, REG1A, RELN, RET, RGS1,
RHOBTB3, RMDN3, RNASET2, RNF167, RPS4Y1, RRM2, RTN1, SDC2, SERPINB9, SERPINI1, SGK1, SHB, SHCBP1, SLC16A1, SLC19A1, SLC27A2, SLC39A8, SLC7A11, SNRNP25, SP140L, SPOCK1, SPTBN1, STIMATE, STK38L, STX1A,
SUV39H1, SV2B, SYT1, TACC1, TERT, TESK1, TGOLN2, THAP4, THBS1, TMEM123, TOP2A, TOPBP1, TPD52L1, TRIB2, TSPYL5, TUBG1, UCHL1, USP14, USP18, VIPR1, VLDLR, VSNL1, VTN, ZNF512B

Gene set: Penbutolol
